# MYL12A

Organism: Homo sapiens
Source: CM4AI KOLF21J CRISPRi Gene Perturbation Atlas, Harmonizome

Up-regulated genes (262):
CCN6, CHP2, CBLN3, C11orf68, FGFBP1, HTD2, MFAP5, GATA2, ZMYND15, RD3, GOLGA8T, C4BPB, CALML6, COX8C, PNMA5, RGS4, NAPSA, ST6GALNAC2, AQP3, PAX2, GTF2A2, EXOC3L4, ABCC12, CFAP45, ITGB3BP,
OR1B1, LGALS16, PRSS55, PROKR2, SMAD3, P2RY6, ONECUT1, DOK7, ROPN1B, PCDHGC4, ACOD1, SDC1, CNTNAP3, GPR132, CD34, KRT17, H2BW2, SGCA, PSORS1C1, CARD18, GIMAP5, NR2F1, HP, SLC6A5, FUT3,
CEBPE, LDHC, RDH8, OR2J2, UGT1A8, APOH, UGGT2, ERMN, AHSG, CDCP2, ZNF580, YIPF7, ADAMDEC1, C2orf78, GCKR, FAM90A24, FGF8, LOC112694756, ALG14, DPP4, TSPYL1, NOX3, NXF3, MATK, GABRD,
TRAM1L1, PLA2G2C, FAM43B, ITIH2, TMEM215, TYR, OR56A4, BTLA, CHAT, CRYZL2P-SEC16B, KRTAP13-4, AVPR1B, UBE2L5, GRIN3B, CDKN2A, OR52N1, IFIT1B, OR7D2, USP36, XCL1, MBOAT4, ABCC2, ABCA10, SERPINB2, DDX39A,
KRTAP10-2, SLX1A, TSHZ1, ALOX15, LTA, ATP13A4, NCF1, LRRC56, IBA57, UNC5CL, OCM, TTLL13, UQCC4, ETV5, DMAC1, EFCC1, TACR2, EML6, SEMA3G, PTPRO, CEP295, PABPN1L, UBE2G1, BCO2, USP26,
OTUD6A, BAIAP2L2, TBX10, ALB, TMEM270, GOLGA8R, ADH6, GSTM5, MUSTN1, TGM3, GLT6D1, GTSF1, TEX48, PRKAB1, GATA5, SNX20, TM4SF19, CLINT1, XPNPEP2, TLR8, TBX20, TEKT1, BHLHE40, SLC32A1, ENPP6,
BLNK, ODAPH, C4orf54, TRIM31, ABCA9, WFDC13, FAM3B, FOXH1, FBXO7, RERGL, G6PC2, COL16A1, HEPACAM, WDR89, SNAI3, PTH, DYDC1, PKD1L1, ICAM4, NMUR1, PRR15L, MIP, LOC122539214, TMEM212, KISS1,
RIC8A, NPPA, SLC6A17, LGALS14, SCT, IL31RA, BPIFB2, TMEM132C, RAB3C, FOLR1, GPR179, GPR88, EXOC3L1, MINAR1, TBXA2R, FLI1, PLD5, S100A1, ART4, LRRC3C, PTPN7, S100A5, BSND, GPR37L1, RAPSN,
KCNA3, HUWE1, EHBP1, C1orf146, MMP20, TBCK, SLC9C2, SOCS1, GOLGA6D, DEFB108B, IGF1, PGLYRP1, ZNF222, TRIM69, HAVCR1, CAPSL, CDK17, SPAG6, PLEK2, CD300LF, RPL13A, MYZAP, TMEM45A, AMPD1, GLT1D1,
H3-7, GLI1, B4GALNT2, HEYL, TBC1D22B, VAV1, LHFPL7, CCDC154, CPQ, ADAMTS7, CLEC18B, CD27, RAP1B, SUN3, LSMEM1, POSTN, CHMP2A, COPS5, CD6, HAUS6, GRHL1, S100G, TENM3, STAP1, FAM133A,
GRP, ACOT1, MSMP, PTPN20, SOHLH1, CXXC1, SLC2A10, RITA1, ZC3H11B, AGAP1, SIGLEC1, ZNF366
